Set: 21 Week Pai-1 Standard GSE151597 1
Species: Mus musculus
Database: Enrichr library RNAseq Automatic GEO Signatures Mouse
Study: GSE151597
Set type: genes differentially expressed between conditions of a GEO RNA-seq study

Up-regulated or higher (250):
Zfp672 Tra2b Ackr2 Nsmf Selenoi Mtnr1a Crat Plekha1 Elovl5 Acsf3 Ncoa5 Tmem263 Slc16a1 Atp2a2 Slc25a30 Kif21a Acacb Cidec Kctd17 Atf5 Pex11a Atxn1 Eif2b4 Arf4 Aass
Agap2 Creb3l3 Gpc1 Rfxank Celf2 Unc119b Ypel2 Rab36 Map4k4 Tnfaip8l1 Slc22a5 Def8 Abcd3 Fnbp1l Pnpla7 Cbfa2t3 Gm29603 Abhd6 Ephx2 Id2 2010003K11Rik Hmgcs2 Hadhb Gata4 Ten1
Eps8l2 Tchh Acad11 Slc27a1 Tlr12 Abcb4 Dot1l Clstn3 Plin2 Mthfr Acsl1 Tmed5 E2f8 Fads2 Caprin1 Acaa1b Pxmp4 Nedd4l Naa25 Map7 Ehhadh Anxa5 Arl4a Dgka Mal2
Eci1 Nceh1 Hspa8 Sco2 Adamts1 Usp6nl Vnn1 Acot2 Ccnf Slc16a6 Lrp5 Sorbs2 Ermp1 Leo1 Chrna2 Gpat4 Elovl2 Hsd17b11 Cntnap1 Pced1a Hsp90aa1 Nfya Krt23 Decr1 Ankrd46
Slc25a22 Slc25a34 Hsdl2 Atrn Chkb Rab30 Tymp Tmem64 Fitm2 Acot1 Atp9a Gfod2 Gpd1 Lgalsl Acot8 Gk B3gat3 Trpm5 Rtf2 Hnf1a Nlrp12 Etfdh Abhd2 Crot Slc30a10
Hsd17b4 Fam20a Grpel2 Helz2 Slc25a42 Crem Irgq Dennd2b Asap2 Scp2 Desi2 Shtn1 Cpt2 Pitx3 Gtf2ird1 Tmem120a Zfpm1 Wsb2 Slc27a4 Rnf144a Paqr9 Idi1-ps2 Tgoln1 S100a10 Prrc1
St3gal3 Nectin2 Supt7l Spon2 Dtx4 Bmal1 Mttp Phospho1 Ccng2 Slc25a20 Insig2 H1f2 Srd5a1 Npnt Irak2 Arsg Mup21 Serinc2 Pqbp1 Pctp Tubb4b Aldh3a2 Ywhag Impa2 Tmem135
Adipor2 Gpd2 Rnf19a Lhpp Iba57 Nop58 Sh3pxd2a Plin5 Baiap2l1 Gpatch2l Lipa Spryd7 Gtf2e1 Fabp1 Adck5 Atat1 Tubb2a Fam89a Tpm4 Angptl4 Tlcd4 Rtn4ip1 Pla2g6 Cgn Elovl3
Acox1 Gtf3c1 Slc16a13 Lrfn3 Acsl4 Zfp518a Gm4952 Rab3gap1 Lgals4 Camk2n2 Tars1 Sphk2 Cmtm4 Pgm3 Stx1b Rarres1 Dpp9 Ces4a Cpt1b Slc4a4 Cdc42ep5 Cend1 Abtb2 Wdr31 Clpx
Cyp4f17 Cpt1a Tor3a Olig1 Chka Hadha Ddhd2 Rrp12 Gale Mgll Leng9 Irf6 Ablim3 Bace1 Cdkn1a Mtmr4 Clock Tsc22d1 Cgref1 Dpy19l1 Lad1 Oplah Acss3 Mef2d Rangap1

Down-regulated or lower (250):
A930033H14Rik Abcg5 Abhd14b Acp3 Acss2 Actn1 Acy1 Adora1 Agfg2 Ak4 Akr1c14 Akr1c20 Akr1d1 Aldoc Amer1 Apol7a Aqp11 Asah1 BC023829 BC089597 Bco2 Bhlhe40 Bhlhe41 Birc3 Btg2
C1qa C1qb C1qc Camk2n1 Cbx4 Ccdc57 Ccl9 Ccne1 Cd5l Cebpb Cebpe Cenpl Ces1b Ces2g Chrna4 Ciart Cimip3 Cnmd Cnn3 Coq10b Cry2 Csf1r Ctbs Ctnnbip1 Ctsc
Cyp26a1 Cyp2a5 Cyp2g1 Cyp2r1 Cyp3a13 Cyp4f14 Cyp51 Dbp Dclk3 Dct Depdc7 Dgat2 Dhfr Dlgap1 Dop1b Dsg1c Edem2 Eepd1 Efhd2 Ell3 Enpp1 Enpp3 Epha1 F7 Fam47e
Fam76a Fam81a Fasn Fdft1 Fdps Fes Fgfrl1 Fgl1 Fmn1 Fn3k Fnip2 Fos Gan Gm20547 Gm379 Gne Grm8 Gsap Gsta3 H2-T22 Hes6 Hmgcr Homer2 Hook2 Hsd3b2
Idi1 Ido2 Igsf8 Ikbke Il15 Il18 Il1r1 Il6ra Ildr2 Insig1 Irf2 Itga7 Jade2 Kalrn Kcnk5 Kcnn2 Klf1 Klf13 Kyat1 Laptm5 Ldlr Limd2 Lin9 Lpar2 Lrrc42
Lrtm1 Lss Ly75 Mafb Map2k3 Map2k6 Mapre2 Mast3 Mbl2 Mid1ip1 Mov10 Mroh2a Mms19 Msmo1 Mvk N4bp2l1 Naglu Nampt Narf Nat8f1 Nat8f4 Nfkbiz Ngef Ngp Nherf1
Nhsl3 Niban2 Nit2 Nlrc5 Nlrp6 Nmral1 Nrn1 Nsdhl Ogfrl1 Paox Papss2 Pcsk9 Pecr Pemt Per1 Per3 Phf20 Pipox Pla1a Pla2g15 Pld4 Plekhg5 Plekhg6 Plxnb1 Pmvk
Ppib Ppl Prlr Prnp Prodh Prr16 Psmb10 Pter Rab17 Rab20 Rara Reps2 Rhobtb1 Rnase4 Rnf19b Rorc Rps23rg1 Sc5d Sec61g Selenbp1 Sema4a Serpina6 Serpind1 Sesn1 Sh3bp2
Shank2 Shpk Slc16a12 Slc19a1 Slc25a37 Slc2a9 Slc37a1 Nat2 Slc3a1 Slc40a1 Slc46a3 Soat2 Spata2l Sqle Sqor Srebf1 Srebf2 Stim2 Tapbpl Tbc1d10a Tbc1d24 Tcea3 Tef Thrsp Tiam2
Tifa Tigd2 Tk1 Tmem14a Tmem38b Tmem50a Tmem51 Tmem97 Tmprss2 Tnfrsf19 Tspan4 Ttc23 Ttc7 Txnrd3 Upp2 Usp2 Blm Vsig4 Wdfy1 Wdr6 Wee1 Wfdc21 Ypel5 Zfp867 Zfp960
